Organism: Homo sapiens
Source: Harmonizome dataset LINCS L1000 CMAP Signatures of Differentially Expressed Genes for Small Molecules
Set type: small molecule perturbation
Association: gene-small molecule associations by differential expression of gene following small molecule perturbation
Measurement: gene expression by L1000 assay

Increased expression (4):
1060P11.3, CAPG, PLBD1, SLC16A3

Decreased expression (5):
- SLC26A3 (solute carrier family 26 member 3)
- CXCL14 (C-X-C motif chemokine ligand 14)
- JAG1 (jagged canonical Notch ligand 1)
- ENPP2 (ectonucleotide pyrophosphatase/phosphodiesterase 2)
- GRB7 (growth factor receptor bound protein 7)

Set: BRD-K02113016_olaparib_A549_24_h_0.04_um
